MGS651 Human skel muscle age10y or less POLG1 mut v healthy GSE18715
Homo sapiens, Enrichr library SysMyo Muscle Gene Sets

Study: GSE18715
Set type: genes differentially expressed in disease samples or models against controls
Resource: http://sys-myo.rhcloud.com/

Up-regulated or higher (239):
ZCRB1, LIMD2, FOXD1-AS1, GOPC, YTHDF3-DT, SIRT4, TMEM63C, LKAAEAR1, CCKAR, MRPL14, CEP295, MIR99AHG, MEA1, CTC-471J1.11, SMARCD3, MFSD6L, CARINH, DEFB123, UBBP1, TSLIG1, TAF12, ROMO1, PABPC1P3, DDIT3, CHCHD1,
METTL26, CTA-29F11.1, EDF1, AC093673.5, RPL10L, TGDS, SNHG1, NEK1, FAHD2CP, ATP6V1G1, RPL36, CTD-2553L13.10, ARHGAP24, TPRKB, NUDCD2, CCNQ, GKAP1, ZNF641, ASCC2, CYBC1, GJB3, RPL35P8, RPP38, BOLA3, LAMTOR4,
NDUFAF3, NDUFS8, NFU1, PSMB3, LINC02716, LSM7, RFXANK, SAC3D1, C1orf50, UQCC3, NDUFS5, WASHC3, ZNF3, LGALS1, PLB1, MRPL41, SNRPF, CBY2, SRA1, DTYMK, MTIF3, NAIF1, HSPB3, C18ORF21, SPX,
NDUFV3, UXT, COX7A2P2, PFDN1, EBNA1BP2, MRPL40, ETFA, VASH2, IMP3, COQ4, APBA3, DPM3, HINT2, MRPL21, MRPS9, RPL29P7, CDKN1C, PDCD2L, FAM216A, FUOM, DNAH11, GGCX, E4F1, H2AC25, RP11-458J1.1,
AC093627.10, PHACTR2, TCEA2, RBP7, NAP1L1P3, TCTN3, DUSP23, COX6B1P3, COA3, MRPL54, POC1B-AS1, CCNDBP1, DCXR, CHIC2, RP11-554J4.1, VCF2, UQCR10, OARD1, BYSL, CLPP, ZNHIT1, DDX49, LYRM1, BCL7A, SNHG5,
MTERF3, HES7, RPL21P2, PPIAP21, TMEM258, NDUFA2, RPS10P5, PTRH2, APOD, ZNF800, YEATS2, RP11-505K9.1, RPS6KL1, POLR2I, SF3B5, SUGCT, URB1-DT, COX6B1, MMP25-AS1, NAA38, PSMG3, NDUFB11, YARS1, SIM1, MPG,
TBCA, VARS2, ZNF253, RPA3, COMMD1, MRPL17, MPLKIP, SNHG26, CST6, UGCG, MYH7B, BTF3P13, HS6ST2, CPA5, GUK1, POLR2L, PUSL1, PLK1, NDUFS4, RWDD1, MYH6, NOP10, BLVRB, ZNF708, PPBP,
NOSIP, VPS28, AC079742.4, KGD4, ACYP2, PXDNL, RNF181, SCN5A, CMC1, BMP8B, COX6C, FCMR, EIF3K, GNG5, CRACR2B, HINT1, PSMC3IP, SDAD1, PCNA, SLC8A3, NEURL2, RBX1, SNRPD1, VAMP5, CYSTM1,
MRPL47, LSM6, GSX1, ATP5MJ, MRPS26, RPL11, ALKBH7, ACOT8, UBE2A, MAILR, RNF113A, ATP5ME, HINT1P1, MRPS18C, POP7, MRPS21, NUDT22, NABP2, MRPS31, NDUFB7, ZNF593, C12orf57, RIDA, DHPS, THYN1,
UPK3A, RP11-448A19.1, AKR7A2, SLC25A5, DUSP6, UBB, SLIRP, MT1E, TOMM7, SEC61G, POLE4, GMPPA, EIF3G, COMTD1
